Lumateperone (tosylate)_COLO 205
Homo sapiens, Harmonizome dataset Tahoe Therapeutics Tahoe 100M Perturbation Atlas

Lumateperone (tosylate) perturbation in COLO 205 cell line (Tahoe Therapeutics)

Set type: drug perturbation
Association: gene-drug perturbation associations by differential expression of gene following drug perturbation
Measurement: gene expression by RNA-seq

Increased expression (100):
- DNAJC15 (DnaJ heat shock protein family (Hsp40) member C15)
- LRCH1 (leucine rich repeats and calponin homology domain containing 1)
- FTH1 (ferritin heavy chain 1)
- GCLC (glutamate-cysteine ligase catalytic subunit)
- CHST11 (carbohydrate sulfotransferase 11)
- SIPA1L2 (signal induced proliferation associated 1 like 2)
- LMO7 (LIM domain 7)
- MLPH (melanophilin)
- STS (steroid sulfatase)
- SYNE2 (spectrin repeat containing nuclear envelope protein 2)
- ERO1A (endoplasmic reticulum oxidoreductase 1 alpha)
- ERRFI1 (ERBB receptor feedback inhibitor 1)
- INTS6 (integrator complex subunit 6)
- KYNU (kynureninase)
- ITGA2 (integrin subunit alpha 2)
- CEMIP (cell migration inducing hyaluronidase 1)
- VMP1 (vacuole membrane protein 1)
- RBM47 (RNA binding motif protein 47)
- HIVEP2 (HIVEP zinc finger 2)
- SPTBN1 (spectrin beta, non-erythrocytic 1)
- IGFBP3 (insulin like growth factor binding protein 3)
- SMAD3 (SMAD family member 3)
- LCN2 (lipocalin 2)
- HCN1 (hyperpolarization activated cyclic nucleotide gated potassium channel 1)
- POTEF (POTE ankyrin domain family member F)
- BAIAP2L1 (BAR/IMD domain containing adaptor protein 2 like 1)
- AKAP13 (A-kinase anchoring protein 13)
- SLC2A1 (solute carrier family 2 member 1)
- FAT1 (FAT atypical cadherin 1)
- CYP3A5 (cytochrome P450 family 3 subfamily A member 5)
- TOX3 (TOX high mobility group box family member 3)
- ASPH (aspartate beta-hydroxylase)
- NFAT5 (nuclear factor of activated T cells 5)
- TMC5 (transmembrane channel like 5)
- FNIP1 (folliculin interacting protein 1)
- GULP1 (GULP PTB domain containing engulfment adaptor 1)
- AFF1 (ALF transcription elongation factor 1)
- PACSIN2 (protein kinase C and casein kinase substrate in neurons 2)
- FOS (Fos proto-oncogene, AP-1 transcription factor subunit)
- MYH9 (myosin heavy chain 9)
- DPP4 (dipeptidyl peptidase 4)
- CTBP2 (C-terminal binding protein 2)
- PLOD2 (procollagen-lysine,2-oxoglutarate 5-dioxygenase 2)
- ABCA1 (ATP binding cassette subfamily A member 1)
- YAP1 (Yes1 associated transcriptional regulator)
- STAT3 (signal transducer and activator of transcription 3)
- PDZD8 (PDZ domain containing 8)
- EZR (ezrin)
- DIP2B (DIP2 acetate--CoA ligase B (putative))
- UBAP1 (ubiquitin associated protein 1)
- CMIP (c-Maf inducing protein)
- MYO10 (myosin X)
- TSC22D1 (TSC22 domain family member 1)
- ATP2C2 (ATPase secretory pathway Ca2+ transporting 2)
- BCL2L1 (BCL2 like 1)
- CTNNB1 (catenin beta 1)
- YWHAZ (tyrosine 3-monooxygenase/tryptophan 5-monooxygenase activation protein zeta)
- CTNNA1 (catenin alpha 1)
- FTL (ferritin light chain)
- PITPNC1 (phosphatidylinositol transfer protein cytoplasmic 1)
- RNF149 (ring finger protein 149)
- SPRED1 (sprouty related EVH1 domain containing 1)
- FNDC3B (fibronectin type III domain containing 3B)
- NCOR2 (nuclear receptor corepressor 2)
- ABHD2 (abhydrolase domain containing 2, acylglycerol lipase)
- PADI1 (peptidyl arginine deiminase 1)
- HSPA9 (heat shock protein family A (Hsp70) member 9)
- BACE2 (beta-secretase 2)
- SHB (SH2 domain containing adaptor protein B)
- ADM (adrenomedullin)
- ABHD17C (abhydrolase domain containing 17C, depalmitoylase)
- P4HA1 (prolyl 4-hydroxylase subunit alpha 1)
- TCF7L2 (transcription factor 7 like 2)
- FRMD5 (FERM domain containing 5)
- GPCPD1 (glycerophosphocholine phosphodiesterase 1)
- MYO1E (myosin IE)
- CDHR2 (cadherin related family member 2)
- PKM (pyruvate kinase M1/2)
- SEPTIN9 (septin 9)
- UBC (ubiquitin C)
- LURAP1L (leucine rich adaptor protein 1 like)
- ENO1 (enolase 1)
- PCBP2 (poly(rC) binding protein 2)
- MT2A (metallothionein 2A)
- PPP1R15A (protein phosphatase 1 regulatory subunit 15A)
- DDX39B (DExD-box helicase 39B)
- RFX3 (regulatory factor X3)
- PCCA (propionyl-CoA carboxylase subunit alpha)
- MAP3K5 (mitogen-activated protein kinase kinase kinase 5)
- DST (dystonin)
- ATP9A (ATPase phospholipid transporting 9A)
- TBC1D8 (TBC1 domain family member 8)
- DUSP10 (dual specificity phosphatase 10)
- GPRC5A (G protein-coupled receptor class C group 5 member A)
- ENO2 (enolase 2)
- TMEM65 (transmembrane protein 65)
- KMT2E (lysine methyltransferase 2E (inactive))
- SFTPA2 (surfactant protein A2)
- GTF2IRD1 (GTF2I repeat domain containing 1)
- SLC7A11 (solute carrier family 7 member 11)

Decreased expression (100):
TPT1 STAT1 PARP14 HLA-B HSPA5 HSP90B1 BTBD9 LYZ PTMA IFI6 PARP4 NPSR1 SP100 RPL35A H1-0 RRBP1 C6orf132 PATJ GOLGB1 PLSCR1 NF1 EPSTI1 MX2 PMP22 ARHGAP26
SPATS2L TNRC6B EGLN3 RPL34 IFI27 RIGI XAF1 RABGAP1L ASH1L ZBTB20 AHI1 TM4SF1 CANX LAP3 EIF1 IFIH1 PHF3 DDX5 GMDS MECOM AP3B1 RPS6 HLA-C SBF2 XRN1
ANKHD1 TAS2R14 THOC2 ATP1B1 MX1 DIAPH3 RUNX1 HMGB1 NCOA7 APOL6 TMSB10 MON2 TOP2A RNF213 RBM39 ZC3H13 NUP214 NAALADL2 PRELID2 SAMD12 RBM25 BRCA2 ANXA4 IFITM3 PLA2G2A
YWHAB SLC38A1 DDX17 ZDHHC20 NCOR1 SPATA13 RAB7A AGAP1 ZNFX1 EIF2AK2 ITFG1 ISG15 IFIT3 ANKRD10 RBBP6 RAD51B CHD6 PTPRF RAD21 DDX60 GRIN2B MPHOSPH8 SQSTM1 LUC7L3 RPS24
